severe asthma 2841 human GSE43696 sample 467
Homo sapiens, Enrichr library Disease Perturbations from GEO

Study: GSE43696
Set type: genes differentially expressed in disease samples or models against controls
Resource: http://www.ncbi.nlm.nih.gov/geo/

Up-regulated or higher (247):
ABLIM3, ABO, ACTL6B, ACTL7B, ADAMDEC1, ADM2, ADORA3, AKR1B10, ALDH3A1, ALOX15B, ANKRD34A, ANO7, ANXA8L1, ARMC12, ASCL3, ATP13A5, ATP6V1G3, AZGP1, B3GNT6, BMAL1, BMP7, BNC1, BPIFB2, C14orf39, C5orf52,
C5orf58, CA12, CABP7, CABYR, CASC9, CATSPER1, CBR1, CCK, CCL13, CCL3, CD109, CDH15, CEACAM3, CEACAM5, CEACAM6, CELF2, CEMIP, CENPA, CGREF1, CHAD, CHST1, CKLF-CMTM1, CLC, CLCA1, COL8A1,
COPZ2, CPA3, CPZ, CRYBB2, CRYBB2P1, CST1, CT83, CTSG, CXCL13, CXCL14, CYP1B1, CYYR1, DDIT4, DDX4, DEFA3, DEFA4, DEFB1, DEFB123, DHX35, DKK1, DNAJC1, DPP10-AS1, DPPA4, DUSP13B, ECSCR,
EDIL3, ELANE, ELFN2, ELMOD1, ETV1, F5, FADS6, FBP2, FETUB, FKBP10, FKBP5, FOXD1, FOXD2, FRMD1, FZD10, GAD1, GDNF, GNMT, GPR34, GPR50, GPR78, GPRIN1, GSTM3, HCAR1, HCAR2,
HCAR3, HGC6.3, HKDC1, HLA-DRB6, HMGCS2, HOXD11, HSD11B2, IFNL3, IGFBP6, IL1R2, IL20RB, IPCEF1, IRX4, ITGA10, KCNA10, KIF18B, KLF9, KRT1, KRT24, KRT27, KRT5, KRT6A, KRT6C, LBP, LEFTY1,
LGALS4, LGALS7, LHX6, LINC00520, LINC00919, LINC00968, LINC01587, LOC100128164, LOC101926892, LOC101927157, LOC101928837, LOC154761, LOC401127, LOC619427, LRRC31, LY6D, MAGEA8, MARCHF4, MATK, MATN1, MCAM, MPP4, MPZ, MS4A2, MSLN,
MSMB, MUC5AC, MYLK3, NDP, NEUROG1, NGB, NMU, NNMT, NOS2, NPBWR1, OCA2, OR51G1, PAK5, PAMR1, PCDHB10, PCDHB15, PCDHB16, PCDHB2, PCSK1N, PHACTR3, PKDREJ, PLAT, PNMT, POM121L12, PON3,
POSTN, PPP1R1C, PPY2P, PROK2, PRR4, PRSS16, PSCA, PSRC1, PTPRH, PXDN, PYCR1, RASGRP3, RFPL1, RHEX, S1PR5, SACK1A, SACK1D, SCGB1D2, SCRG1, SERPINA3, SERTM1, SIGLEC8, SIX3-AS1, SLC18A2, SLC25A18,
SLC6A1, SLC9A3, SLCO1B3, SNTG2, SNX31, SP5, SPATA31C2, SPESP1, SPP1, SRARP, ST8SIA5, SYT17, SYT8, TCN1, TEKT4P2, TENM2, TEX55, TFCP2L1, TFF1, TMC7, TMEM178B, TMEM200A, TMEM204, TMSB15B, TPO,
TPRG1, TPRG1-AS1, TPRXL, TPSAB1, TPSD1, TRH, TRIM58, TRIM7, TSC22D3, TSKU, TTTY12, TYMSOS, UPK1B, USP32P1, VSTM2L, WDR72, WNT16, ZBTB16, ZFHX4, ZFP57, ZNF205, ZNF812P

Down-regulated or lower (353):
AARD ABCA13 ABCG2 ACTN2 ADARB2-AS1 ADCYAP1 ADGRG7 ADGRL3 ADH1C AGBL1 AGMO ALOXE3 ALPL ANO3 ANO4 ANXA13 AOC3 APOC1 APOC2 APOD APOE ARG2 ARHGAP28 ARSL ASCL1
ATP13A4 ATP4B ATP6V1B1 ATP8A2 B3GALT5-AS1 B3GAT1 BCL3 BEAN1 BEX1 BHLHE22 BLK BTNL8 C1QL2 C8B C8orf48 CA8 CACNA1H CADM2 CAMK2N1 CCDC169 CCDC68 CCL15 CCL17 CCL19 CCL20
CCN1 CCR6 CD1A CD1C CD207 CD55 CDH12 CDH18 CDIPTOSP CFC1 CFD CHL1-AS1 CILP CNTD1 COL1A1 COL6A6 COLEC12 COTL1 CPVL CPXM1 CRABP2 CRH CSF3 CSH1 CTRB1
CXCL2 CXCL6 CYAT1 CYGB CYP2A13 CYRIA DACH1 DCSTAMP DDC DDX3Y DKFZP586B0319 DLGAP2 DNAJC5B DNASE1L3 DOCK10 DOK6 DPP4 DPPA5 DRD5P2 DSCAM-AS1 DUSP2 DUSP4 DUSP5 DYNC1I1 EGFEM1P
EGR2 EPB41L2 FABP4 FAM238A FAM238B FAM238C FAR2P1 FBLL1 FCER1A FEZF2 FGF20 FGF9 FHIP1A FHOD3 FLJ38379 FMN2 FN1 FOS FOSB FPR3 FST FXYD6 GABRG1 GAL3ST1 GAREM2
GATD1-DT GDF15 GEM GHRL GPR156 GPRIN3 GRP GSTT1 GUCY2F HBG1 HCRT HEG1 HLA-DPB1 HLA-DQA1 HLA-DQA2 HLA-DQB1 HLA-DQB2 HNF1A-AS1 HOXB5 HP HPCAL4 HSD17B13 IFI44L IGHA1 IGHA2
IGHG4 IGHV3-30 IGHV3-48 IGKC IGKV1-5 IGLL1 IGLV@ IL21R IL4I1 IL6 INTS15 IQCF5-AS1 ITIH2 ITLN1 ITLN2 JCHAIN KALRN KCNA1 KCNA4 KCNJ15 KCNJ16 KCNJ8 KCNN3 KDM5D KEL
KIAA1656 KIF5C KIR2DS2 KLF17 KRT4 KRTAP3-2 L1TD1 LDHC LEMD1 LGALS2 LGR5 LINC00208 LINC00226 LINC00261 LINC00319 LINC00347 LINC00944 LINC01094 LINC01140 LINC01558 LINC02381 LKAAEAR1 LOC100129781 LOC100131150 LOC100132287
LOC100506699 LOC102724631 LOC157860 LOC57399 LOC650226 LRP2 LRRC4C LRRC63 LTB LTF LYPD2 MANBA MARCO MDGA1 MEF2C MIAT MMP16 MOGAT2 MROH2A MS4A1 MS4A14 MS4A7 MSR1 MSX2P1 MTUS2
MUC13 NALF1 NAT8B NAV3 NCOA7 NEB NEFH NEU4 NEXN-AS1 NLRP10 NODAL NOL4 NOX1 NR1I2 NR4A3 NT5C1A OLR1 OPN1SW OR51E1 OXTR P2RY8 PART1 PAX8-AS1 PCDH17 PCSK1
PCSK9 PEG10 PER2 PER3 PGLYRP4 PIP PKD2L1 PLAC4 PLK5 POTEC POTED POTEG PP12708 PRKAR2B PRLHR PRSS50 PTGIR PTPN22 RAB6B RAPGEF5 RBP4 RELN RGS1 RIMS1 RNF182
RPL13AP17 RPS4Y1 RPS4Y2 RYR3 S1PR1 SAA4 SCG5 SCGB1A1 SCGB3A1 SCGN SCN4B SCUBE2 SEMA3E SEPTIN4 SERPINB10 SFTA1P SHISA2 SIAH3 SLAMF7 SLAMF9 SLC18A1 SLC26A4 SLC26A9 SLC28A3 SLC44A5
SLC6A13 SLC6A14 SLIT2 SNTB1 SPACA1 SPAG8 SPATA3 SPMAP2 SPOCD1 SPON1 SST SSUH2 STARD13-AS STEAP4 STK17B SUCNR1 SV2B SVIL SYT1 SYT13 SYT4 TAFA5 TAMALIN TCF23 TDRD5
TEX47 TGM7 THEMIS2 THSD7A TIGIT TLL1 TMEM14EP TMEM176A TMEM176B TMEM178A TMEM31 TMEM45A TMEM74B TNFAIP2 TNFRSF17 TNIP3 TOX TPTE2P6 TRAT1 TTR TXLNGY UBASH3A VEGFA VGLL2 VIP
WFDC6 WIF1 WNK4
